Organism: Homo sapiens
Source: Enrichr library LINCS L1000 Chem Pert
Set type: genes differentially expressed after treatment with a drug or compound
Resource: https://clue.io/

Up-regulated or higher (112):
- CDK10 (cyclin dependent kinase 10)
- MEIS3P1 (Meis homeobox 3 pseudogene 1)
- GNL3L (G protein nucleolar 3 like)
- XK (X-linked Kx blood group antigen, Kell and VPS13A binding protein)
- CPOX (coproporphyrinogen oxidase)
- PRKX (protein kinase cAMP-dependent X-linked catalytic subunit)
- TBC1D1 (TBC1 domain family member 1)
- RASL10A (RAS like family 10 member A)
- LSM12 (LSM12 homolog)
- BLTP2 (bridge-like lipid transfer protein family member 2)
- CYP1A2 (cytochrome P450 family 1 subfamily A member 2)
- NPHS1 (NPHS1 adhesion molecule, nephrin)
- TOX4 (TOX high mobility group box family member 4)
- CLCNKB (chloride voltage-gated channel Kb)
- PPFIBP1 (PPFIB scaffold protein 1)
- CDH3 (cadherin 3)
- KCTD12 (potassium channel tetramerization domain containing 12)
- KIR2DL1 (killer cell immunoglobulin like receptor, two Ig domains and long cytoplasmic tail 1)
- LEPR (leptin receptor)
- NFIB (nuclear factor I B)
- MDN1 (midasin AAA ATPase 1)
- APOOL (apolipoprotein O like)
- ATRX (ATRX chromatin remodeler)
- CD4 (CD4 molecule)
- INVS (inversin)
- MVB12B (multivesicular body subunit 12B)
- PTPN21 (protein tyrosine phosphatase non-receptor type 21)
- NRG1 (neuregulin 1)
- ITPKA (inositol-trisphosphate 3-kinase A)
- KRIT1 (KRIT1 ankyrin repeat containing)
- ZMYM6 (zinc finger MYM-type containing 6)
- ARHGAP28 (Rho GTPase activating protein 28)
- MEAK7 (MTOR associated protein MEAK7)
- NRXN3 (neurexin 3)
- ITGA2 (integrin subunit alpha 2)
- MT1G (metallothionein 1G)
- DNMT1 (DNA methyltransferase 1)
- NASP (nuclear autoantigenic sperm protein)
- SLC35A1 (solute carrier family 35 member A1)
- DYRK2 (dual specificity tyrosine phosphorylation regulated kinase 2)
- NOX4 (NADPH oxidase 4)
- ASPN (asporin)
- PIP (prolactin induced protein)
- AGPAT5 (1-acylglycerol-3-phosphate O-acyltransferase 5)
- MAP2K2 (mitogen-activated protein kinase kinase 2)
- BRD3OS (BRD3 opposite strand)
- NPEPL1 (aminopeptidase like 1)
- CTRB2 (chymotrypsinogen B2)
- IFNW1 (interferon omega 1)
- MTMR7 (myotubularin related protein 7)
- SPICE1 (spindle and centriole associated protein 1)
- IL6ST (interleukin 6 cytokine family signal transducer)
- ZKSCAN5 (zinc finger with KRAB and SCAN domains 5)
- RPA1 (replication protein A1)
- CTSE (cathepsin E)
- CTSL (cathepsin L)
- BCL7C (BAF chromatin remodeling complex subunit BCL7C)
- CNOT7 (CCR4-NOT transcription complex subunit 7)
- DDX31 (DEAD-box helicase 31)
- PIGF (phosphatidylinositol glycan anchor biosynthesis class F)
- REEP4 (receptor accessory protein 4)
- COL19A1 (collagen type XIX alpha 1 chain)
- EI24 (EI24 autophagy associated transmembrane protein)
- OCEL1 (occludin/ELL domain containing 1)
- KLHL9 (kelch like family member 9)
- MPZL1 (myelin protein zero like 1)
- DHX30 (DExH-box helicase 30)
- AOX1 (aldehyde oxidase 1)
- LMX1B (LIM homeobox transcription factor 1 beta)
- DEPTOR (DEP domain containing MTOR interacting protein)
- GSAP (gamma-secretase activating protein)
- TM4SF1 (transmembrane 4 L six family member 1)
- IL22RA1 (interleukin 22 receptor subunit alpha 1)
- ODR4 (odr-4 GPCR localization factor homolog)
- ABHD4 (abhydrolase domain containing 4, N-acyl phospholipase B)
- NBR1 (NBR1 autophagy cargo receptor)
- HUS1 (HUS1 checkpoint clamp component)
- NPAS2 (neuronal PAS domain protein 2)
- TDRD3 (tudor domain containing 3)
- MTMR1 (myotubularin related protein 1)
- IVD (isovaleryl-CoA dehydrogenase)
- TJAP1 (tight junction associated protein 1)
- NCR3 (natural cytotoxicity triggering receptor 3)
- ZNF329 (zinc finger protein 329)
- P4HA2 (prolyl 4-hydroxylase subunit alpha 2)
- RETSAT (retinol saturase)
- NRXN2 (neurexin 2)
- TCP10L (t-complex 10 like)
- OGFRL1 (opioid growth factor receptor like 1)
- IQGAP1 (IQ motif containing GTPase activating protein 1)
- INTS9 (integrator complex subunit 9)
- TGFBR2 (transforming growth factor beta receptor 2)
- ACAD8 (acyl-CoA dehydrogenase family member 8)
- CCND2 (cyclin D2)
- PDLIM4 (PDZ and LIM domain 4)
- KCTD7 (potassium channel tetramerization domain containing 7)
- PIP4K2A (phosphatidylinositol-5-phosphate 4-kinase type 2 alpha)
- KLF9 (KLF transcription factor 9)
- NUDT9 (nudix hydrolase 9)
- TAF6 (TATA-box binding protein associated factor 6)
- HIP1R (huntingtin interacting protein 1 related)
- KLRK1 (killer cell lectin like receptor K1)
- ERO1A (endoplasmic reticulum oxidoreductase 1 alpha)
- QTGAL (queuosine-tRNA galactosyltransferase)
- ZWILCH (zwilch kinetochore protein)
- IL16 (interleukin 16)
- BTF3P11 (basic transcription factor 3 pseudogene 11)
- ARHGDIA (Rho GDP dissociation inhibitor alpha)
- RREB1 (ras responsive element binding protein 1)
- CACNB2 (calcium voltage-gated channel auxiliary subunit beta 2)
- ZNF10 (zinc finger protein 10)
- FKBP1A (FKBP prolyl isomerase 1A)

Down-regulated or lower (143):
CDC25A, CD7, CNTNAP1, CRHR1, GP2, CNPY2, BCL7A, GTPBP4, WASHC5, B3GAT3, MAPKAPK5, CSNK2A2, PRKACA, RETREG2, SINHCAF, FAM149B1, HNRNPL, CDKN2D, IKBKE, PUF60, CD55, NRIP1, ADCY2, CLCA2, GTF2H4,
AQP1, CRYBB2P1, QTMAN, RAB27A, CLEC7A, PMPCA, CYTL1, YME1L1, ECPAS, SRC, FN3K, CALB2, HBB, COL5A3, CA7, POU2F1, APRT, EPX, DPT, HTR3B, LINC00652, BHLHE40, APPBP2, CETN3, CASP2,
DHRS2, CILP, DOP1A, CADM4, CORO1A, LINC00574, ERN1, AKT1, NPBWR2, YJU2, MCM3, SEC22B, CA14, ST3GAL6, CASP6, AP1S2, ZNF862, DIAPH1, CASP3, ADA, ABCE1, DLK2, CYLD, CASP1, ABCC3,
SLC2A6, ZNF83, CAMKK2, CYP17A1, GID8, C6orf62, ACSF2, ETS2, GAPVD1, CPLANE1, ESRRA, ATP2A3, ETHE1, PTK2, GHRHR, NALF2, FAM53B, GFRA2, NPR2, ADAR, BMP1, BCR, ITGB3, IGF2R, SLC25A16,
FAM163A, HGFAC, ZNF821, ARHGAP33, ABCF3, AAK1, KIAA0319L, ASPH, CIAO3, AKR1C1, FGFR2, COL10A1, CANX, DFFB, CALR, TMEM259, AP1S1, DNAJC9, BAX, PNLIPRP2, GYG2, DKFZP547G183, CD27, REX1BD, RARB,
HCG4, CEACAM5, ITPR3, HDAC6, CPNE6, CEP83, CYP1A1, KPLCE, AJAP1, ZNF91, EPS8, NR2F6, CD59, NTRK2, CEBPE, SLC35F6, ESS2, CIB2

Gene list: CPC013 NPC 24H-s1175-10.0
